Organism: Homo sapiens
Source: Enrichr library HDSigDB Human 2021
Set type: gene signatures collected for Huntington's disease research
Resource: https://www.hdinhd.org/

Genes (143):
- LRRC7 (leucine rich repeat containing 7)
- AKAP5 (A-kinase anchoring protein 5)
- STRIP2 (striatin interacting protein 2)
- PDP1 (pyruvate dehydrogenase phosphatase catalytic subunit 1)
- GABRB3 (gamma-aminobutyric acid type A receptor subunit beta3)
- ARL5A (ARF like GTPase 5A)
- CPLX2 (complexin 2)
- PMEPA1 (prostate transmembrane protein, androgen induced 1)
- MZT1 (mitotic spindle organizing protein 1)
- LRRN1 (leucine rich repeat neuronal 1)
- CRACDL (CRACD like)
- RBFOX3 (RNA binding fox-1 homolog 3)
- KIFC2 (kinesin family member C2)
- MPC2 (mitochondrial pyruvate carrier 2)
- EGR1 (early growth response 1)
- PCP4L1 (Purkinje cell protein 4 like 1)
- RGS7BP (regulator of G protein signaling 7 binding protein)
- PRKAG2 (protein kinase AMP-activated non-catalytic subunit gamma 2)
- ARL6 (ARF like GTPase 6)
- CNKSR2 (connector enhancer of kinase suppressor of Ras 2)
- B3GNT2 (UDP-GlcNAc:betaGal beta-1,3-N-acetylglucosaminyltransferase 2)
- DTNA (dystrobrevin alpha)
- SYTL5 (synaptotagmin like 5)
- GRIN2A (glutamate ionotropic receptor NMDA type subunit 2A)
- SORBS2 (sorbin and SH3 domain containing 2)
- EPHA7 (EPH receptor A7)
- B3GLCT (beta 3-glucosyltransferase)
- SYNDIG1L (synapse differentiation inducing 1 like)
- REPS2 (RALBP1 associated Eps domain containing 2)
- FOXP2 (forkhead box P2)
- CAMK1D (calcium/calmodulin dependent protein kinase ID)
- RGS8 (regulator of G protein signaling 8)
- SCN2A (sodium voltage-gated channel alpha subunit 2)
- EPHX4 (epoxide hydrolase 4)
- PRKCB (protein kinase C beta)
- KCNIP2 (potassium voltage-gated channel interacting protein 2)
- SCOC (short coiled-coil protein)
- CNTNAP3C (contactin associated protein family member 3C)
- HEPACAM (hepatic and glial cell adhesion molecule)
- LIX1 (limb and CNS expressed 1)
- UNC80 (unc-80 subunit of NALCN channel complex)
- CPLX1 (complexin 1)
- ROBO2 (roundabout guidance receptor 2)
- TESPA1 (thymocyte expressed, positive selection associated 1)
- PPP1R1B (protein phosphatase 1 regulatory inhibitor subunit 1B)
- ELMOD1 (ELMO domain containing 1)
- SLC7A2 (solute carrier family 7 member 2)
- CARNMT1 (carnosine N-methyltransferase 1)
- FAM107B (family with sequence similarity 107 member B)
- CACNA1E (calcium voltage-gated channel subunit alpha1 E)
- SYTL4 (synaptotagmin like 4)
- NPL (N-acetylneuraminate pyruvate lyase)
- SLC35D3 (solute carrier family 35 member D3)
- C1QTNF4 (C1q and TNF related 4)
- MACROD2 (mono-ADP ribosylhydrolase 2)
- GABRB2 (gamma-aminobutyric acid type A receptor subunit beta2)
- WASF2 (WASP family member 2)
- KIAA1549L (KIAA1549 like)
- SUB1 (SUB1 regulator of transcription)
- RBFOX1 (RNA binding fox-1 homolog 1)
- BCL11B (BCL11 transcription factor B)
- ST8SIA3 (ST8 alpha-N-acetyl-neuraminide alpha-2,8-sialyltransferase 3)
- PKIA (cAMP-dependent protein kinase inhibitor alpha)
- FAM171B (family with sequence similarity 171 member B)
- CNTNAP3B (contactin associated protein family member 3B)
- LNX1 (ligand of numb-protein X 1)
- CALN1 (calneuron 1)
- IGDCC4 (immunoglobulin superfamily DCC subclass member 4)
- NBEA (neurobeachin)
- MYO5A (myosin VA)
- ADCY5 (adenylate cyclase 5)
- CAMK4 (calcium/calmodulin dependent protein kinase IV)
- FGF14 (fibroblast growth factor 14)
- CTXN1 (cortexin 1)
- CACNB4 (calcium voltage-gated channel auxiliary subunit beta 4)
- DLX6 (distal-less homeobox 6)
- NGEF (neuronal guanine nucleotide exchange factor)
- JPH3 (junctophilin 3)
- TMEM200B (transmembrane protein 200B)
- EIF4E3 (eukaryotic translation initiation factor 4E family member 3)
- JPH4 (junctophilin 4)
- PCDH20 (protocadherin 20)
- LRATD1 (LRAT domain containing 1)
- DPP6 (dipeptidyl peptidase like 6)
- ARPC5L (actin related protein 2/3 complex subunit 5 like)
- OSBPL8 (oxysterol binding protein like 8)
- DOK6 (docking protein 6)
- GPR27 (G protein-coupled receptor 27)
- GUCY1A1 (guanylate cyclase 1 soluble subunit alpha 1)
- GPR158 (G protein-coupled receptor 158)
- VAT1L (vesicle amine transport 1 like)
- ITFG1 (integrin alpha FG-GAP repeat containing 1)
- ERICH3 (glutamate rich 3)
- ITPKB (inositol-trisphosphate 3-kinase B)
- GRIA3 (glutamate ionotropic receptor AMPA type subunit 3)
- CNTNAP3 (contactin associated protein family member 3)
- SH3RF2 (SH3 domain containing ring finger 2)
- GABRA4 (gamma-aminobutyric acid type A receptor subunit alpha4)
- KCNQ5 (potassium voltage-gated channel subfamily Q member 5)
- DGKH (diacylglycerol kinase eta)
- RHOBTB3 (Rho related BTB domain containing 3)
- SOWAHA (sosondowah ankyrin repeat domain family member A)
- SCN4B (sodium voltage-gated channel beta subunit 4)
- INPP4A (inositol polyphosphate-4-phosphatase type I A)
- QKI (QKI, KH domain containing RNA binding)
- ARHGAP20 (Rho GTPase activating protein 20)
- STXBP5L (syntaxin binding protein 5L)
- NEDD4L (NEDD4 like E3 ubiquitin protein ligase)
- KCTD1 (potassium channel tetramerization domain containing 1)
- BRWD1 (bromodomain and WD repeat domain containing 1)
- NETO2 (neuropilin and tolloid like 2)
- PPP1R1A (protein phosphatase 1 regulatory inhibitor subunit 1A)
- DACH1 (dachshund family transcription factor 1)
- LRRTM1 (leucine rich repeat transmembrane neuronal 1)
- FBXL16 (F-box and leucine rich repeat protein 16)
- FAR2 (fatty acyl-CoA reductase 2)
- GPR155 (G protein-coupled receptor 155)
- ZNF385B (zinc finger protein 385B)
- SLC35F3 (solute carrier family 35 member F3)
- KCNA1 (potassium voltage-gated channel subfamily A member 1)
- PPP4R4 (protein phosphatase 4 regulatory subunit 4)
- KIF5A (kinesin family member 5A)
- ONECUT2 (one cut homeobox 2)
- HS6ST2 (heparan sulfate 6-O-sulfotransferase 2)
- AFF3 (ALF transcription elongation factor 3)
- RGMA (repulsive guidance molecule BMP co-receptor a)
- PTPN5 (protein tyrosine phosphatase non-receptor type 5)
- FOXP1 (forkhead box P1)
- YPEL1 (yippee like 1)
- SLC16A9 (solute carrier family 16 member 9)
- NCEH1 (neutral cholesterol ester hydrolase 1)
- RASD2 (RASD family member 2)
- KLHL13 (kelch like family member 13)
- KRT222 (keratin 222)
- METTL9 (methyltransferase 9, His-X-His N1(pi)-histidine)
- RERG (RAS like estrogen regulated growth inhibitor)
- CCDC34 (coiled-coil domain containing 34)
- SLC32A1 (solute carrier family 32 member 1)
- NEGR1 (neuronal growth regulator 1)
- MAL2 (mal, T cell differentiation protein 2)
- PITPNM3 (PITPNM family member 3)
- SEMA6A (semaphorin 6A)
- SCN2B (sodium voltage-gated channel beta subunit 2)

Gene list: HD Grade 1 Markers In Human Caudate Nucleus (HG-U133B) GSE3790
Study: GSE3790
